# CPC006 A549 6H-BRD-A62809825-10.0

Organism: Homo sapiens
Source: Enrichr library LINCS L1000 Chem Pert
Set type: genes differentially expressed after treatment with a drug or compound
Resource: https://clue.io/

Up-regulated or higher (212):
POLE2 ELAVL1 CCDC59 GNAS DRD2 TBC1D1 CACNG5 NPRL3 PKP3 GAR1 PRCP GZMA GNG5 MPIG6B ATP2B1 SLC30A10 FAM13B HDAC1 PRX RGS5 PLSCR2 COLGALT2 FBXL12 AP2S1 HBEGF
RFPL2 ASMT APOC1 CCL25 ATXN10 PODXL POLR2J MEAK7 CRTAP YJU2 ARHGAP35 SRPK3 SERPINB13 BIRC2 ATP11B SIKE1 ERLIN1 STXBP2 NQO2 ALPG EHD3 SLC17A2 ENSA DCAF10 NPC1
ASMTL CLDN7 GABRB3 ANP32A ITGA4 ALDH7A1 KIF5C SSBP2 COL8A2 COQ8A PAIP1 CROCC TAF4 DNMT3L EPN2 ITSN2 C11orf71 CST8 SLC35E2A SLC38A7 HNF4G MVB12B CACNG4 EN1 HFE
CA4 RIMS2 ATP2C1 CARMIL1 GTSE1 SRGN SLC35E1 FBN1 CDHR1 HEMK1 SLC38A6 SERPINB3 PAX4 RFX1 DYNC2LI1 EZH1 MPC2 HCFC2 TRIM13 PRKAG2 PPARG PLXNA1 ACLY FOXF1 UBE2C
SLC3A2 MNAT1 SPN NOS3 GREM2 PLSCR4 CCDC144A SLC29A1 HSD17B11 CEP76 CHM GLP2R JUN SSTR3 DCTN5 FRS3 ST6GAL1 GPD2 GDI2 ADCYAP1 RPL31 CLCNKB SPPL2B SOD2 APEH
DHX9 HDAC6 DEFB1 CBLL1 POP5 HLF CPA4 PLP1 PLS1 VWA7 MAP2K3 ERC2 ESR1 SPINK2 TMEM39B AKR1C2 ARHGEF3 ATG5 C5 SQLE MAIP1 ADH5 SLC22A5 NPEPL1 CCR9
PHKB SNCA DAG1 EZH2 DPM2 BTBD2 EMX1 CFH IFNA2 CPD SOS2 UBQLN2 VEGFA SOX11 EMC7 CASP6 BAP1 PGGHG PLS3 H3C11 CERS4 PPP1R14B MAMLD1 CHRNA9 GRID2
ADH1B DNAH9 CDH3 FSCN1 BCR SLC22A1 RPL18 RPA2 DBH PLVAP DYNLT1 PLCE1 HCRTR2 SLC25A13 RNASEH2A CD244 CEP83 CA14 PLXNB1 PLXDC1 TCERG1 EPOR POLR3F CFLAR JPT2
AMDHD2 ACTN2 GPR22 SYK SNAPC3 CNTN1 SRC UTP25 PLOD2 ASRGL1 ADCY2 CZIB

Down-regulated or lower (50):
ADAMTS7, ADCK2, ADRA1A, AHNAK, ANKRD2, ANO2, APOA1, ATP5MJ, ATP6V0A1, BCKDHB, BCL6, BTF3, BZW1, CACNA1I, CALU, CCND3, CD68, CD86, CDK4, CENPC, COPB2, CRISP3, CRYBB1, DNASE1L1, DNPH1,
DOCK6, DPY19L2P2, EGFR, EML3, ESRRA, FAM182B, FLJ11292, GTF2E2, GULP1, HFE, HLA-DPA1, HROB, IPO7, KNOP1, LAMA3, LDAH, NALF2, PPWD1, PRR5, PTPRC, PTPRF, PYY, SNHG20, STAT5B, TSR3
